C-Terminal Multimerization Domain Cbfβ-Smmhc GSE100061 2
Mus musculus, Enrichr library RNAseq Automatic GEO Signatures Mouse

Study: GSE100061
Set type: genes differentially expressed between conditions of a GEO RNA-seq study

Up-regulated or higher (250):
1700025G04Rik, Abca9, Acvr1, Acvr1b, Adam9, Adgrl1, Adora2b, Ahcyl2, Ahnak, Ankrd17, Anxa6, Apba1, Arfip1, Arhgap12, Arhgef10l, Arhgef12, Arhgef37, Arhgef40, Arl5c, Ass1, Atp2b1, Atp7a, Atrnl1, Bbx, BC064078,
Bcor, Bmf, Bmpr2, C4b, Camk1d, Camk2d, Capn2, Ccnd2, Ccr2, Cd180, Cd2ap, Cd300lg, Cd302, Cd48, Cdc25b, Cdc42bpb, Cfh, Chd3, Chfr, Ciita, Clca3a1, Cmtm3, Col5a1, Coro2a, Crip1,
Csf1r, Csf2rb, Csf2rb2, Ctdsp2, Ctsa, Ctsc, Ctss, Cul9, Cyria, Dbx2, Dglucy, Dock10, Ece1, Efr3a, Elmo2, Emilin2, Entrep3, Eps8, Esyt1, Evl, Extl3, F13a1, Fbxl20, Fcer1a, Fcgr1,
Fgd2, Fgd6, Fn1, Foxq1, Fyn, Gab2, Gan, Gata2, Gm2223, Gm2a, Gpr35, H2-DMa, H2-DMb1, Haao, Hectd4, Hipk2, Hivep2, Hpse, Hsd3b7, Icam1, Ifi209, Ifi30, Il10ra, Il1rl1, Il6ra,
Il6st, Inf2, Inppl1, Iqsec2, Irf5, Itga1, Itga6, Itgb7, Itpr3, Kat6b, Kbtbd11, Kcnc4, Klf4, Lifr, Lpp, Lrp1, Lrrc8b, Luzp1, Ly6e, Ly86, Ly9, Man2a2, Mast4, Matn2, Mavs,
Mcub, Mink1, Mpeg1, Ms4a2, Ms4a4c, Ms4a6b, Ms4a6c, Ms4a8a, Msr1, Psap, Mthfr, Myo9a, Myof, Naaa, Naga, Nav1, Ndrg2, Ndrg3, Ndst2, Nlrp1a, Nmt2, Nrp1, Nrros, Nxpe3, Osr2,
P2rx7, P4htm, Papss2, Pdzd2, Pfkp, Pgap1, Phldb1, Phlpp2, Pim1, Pkhd1l1, Plcb1, Pld4, Plekhm3, Plekho1, Plxnb2, Podxl, Pou2f2, Ppard, Prkcq, Pkd2, Prkx, Prxl2a, Tep1, Ptk2, Ptpro,
Qpct, Raph1, Rasa3, Resf1, Rhoq, Rassf4, Rnasel, Rnd3, Rrbp1, S100a10, S100a4, Sack1g, Scpep1, Serpinb9, Sestd1, Aig1, Sfxn3, Sh3bp4, Slc12a7, Slc26a2, Slc29a3, Slc31a1, Slc43a2, Slc60a1, Slc6a9,
Smc5, Smox, Snx30, Soat1, Socs2, Sox6, Ssh3, St8sia4, Stard9, Sting1, Sulf2, Sumf1, Tbxas1, Tcp11l1, Tent5a, Tgfbi, Tgm1, Ticam2, Tlr1, Tlr6, Tmbim1, Tmcc3, Tmem106a, Tmem132a, Tmem178,
Tmem268, Tmsb10, Tns4, Trem2, Trex1, Trio, Trps1, Tut4, Tyk2, Ugt1a7c, Ulk1, Unc5cl, Unc93b1, Usp24, Vcan, Vps13a, Vps13c, Vwa5a, Zcchc24, Zeb2, Zfp36l1, Zfp385a, Zfp609, Zfp871, Zscan26

Down-regulated or lower (250):
1700123O20Rik, 9530068E07Rik, Abcd3, Acp1, Adamtsl3, Add2, Adprh, Agpat2, Akap11, Aldh1a1, Aldh1a7, Aldh2, Amotl2, Ankrd46, Aph1b, Apmap, Arhgap19, Arhgdib, Arhgef26, Arl11, Arln, Arpc4, Asnsd1, Atp2a3, Atp6ap2,
Atp6v1e1, AW209491, Bace1, Baiap2, Bin3, Blk, Btnl9, Calcrl, Cbx4, Ccdc68, Ccnd3, Ccne1, Cd63, Cd72, Cd81, Cd82, Cdc34, Cebpd, Cep19, Ces1d, Chst10, Cks2, Cnot12, Cops8, Cox5a,
Cpne2, Cpne3, Csgalnact2, Scp2, Ctse, Cxcr4, Cyba, Cyp1a1, Dars1, Dctn1, Def6, Desi1, Dhdds, Dipk2a, Dpy30, Dram1, Dynlt1f, Egln3, Ehd1, Entpd5, Ero1a, Ezr, Fads3, Fam107b, Fbxl14,
Fbxo10, Foxred2, Ftsj1, Gatm, Gfod1, Gjb3, Gm10182, Gm6158, Gml2, Gpc4, Gpd1l, Gpr157, Gsn, Hacd2, Hcst, Hip1r, Hmgb2, Hmgn2-ps, Hsdl1, Hsdl2, Hvcn1, Ica1, Igf2r, Ighv1-41, Impa1,
Isca2, Jdp2, Josd1, Khdrbs3, Kit, Klhl23, Lamtor4, Ldhb, Ldlrap1, Lmcd1, Lmo1, Lpcat1, Ly6a2, Lyar, Magoh, Man1c1, Map1lc3a, Mcm5, Mcpt8, Mcu, Med21, Med30, Mgll, Micu1, Mlst8,
Mppe1, Mpzl1, Ms4a1, Msra, Msrb2, Mtrnr2l7, Mxi1, Myh10, Myl12a, Myo18b, Nanos1, Ndufb3, Ndufb7, Nfe2l2, Nfkbia, Nfu1, Nfyb, Nsmce1, Nudt4, Nuf2, Ogfrl1, Osbpl2, Paqr7, Pbk, Pgap6,
Pgm2, Pgp, Phf10, Pip5k1b, Plin3, Plscr1, Plxnc1, Ppm1l, Ppp1cb, Ppp1r2, Ppp3ca, Prdx5, Prdx6, Prodh, Prss34, Psma6, Ptpn14, Ptpre, Pwp1, R3hdm4, Rab21, Rab28, Rab2a, Rida, Rmnd5b,
Rnaset2a, Rp9, Rpe, Rpia, Rps6ka1, Rrm2, Rtn3, Rybp, S1pr4, Scnn1a, Scrn3, Sdc2, Sec22c, Selenoo, Sem1, Sephs2, Sh2d4a, Sh3tc2, Sik1, Ska1, Slc25a21, Slc25a24, Slc26a1, Slc39a11, Slc68a1,
Slc6a12, Smim14, Spc24, Spc25, Spon2, Sptssa, Sri, Srpk2, Ssx2ip, St3gal5, Stard10, Stk39, Stradb, Sypl1, Tanc1, Tango6, Tcp11l2, Tecr, Tfdp1, Tgds, Tgfbr3, Tle3, Tmed3, Tmem14c, Tmem216,
Tmem248, Tnk2, Tnnt1, Trappc2, Trim2, Tspan32, Tssc4, Tuba4a, Tuba8, Txn1, Ube2c, Ube2g2, Ube2j1, Ublcp1, Ugdh, Umps, Uros, Usp39, Vps26b, Wdr5, Wipi1, Xpc, Xtbd1, Yaf2, Zmpste24
